# MT-ND4L

Organism: Homo sapiens
Source: CM4AI KOLF21J CRISPRi Gene Perturbation Atlas, Harmonizome

Up-regulated genes (239):
AADACL4, ABCG4, ACSBG2, ACTR3C, ADAM29, ADAMTSL2, ADCY2, ADRA2A, ADRB2, ALOX15, ALPG, ANKRD33, ANXA8, APBB1IP, APLNR, APOA1, APOF, APOH, ARHGAP15, ARHGEF15, ARMS2, ARSF, AUH, B3GAT3, BATF,
BTNL2, C10orf105, C2CD4A, C3AR1, CALCA, CAMK2A, CARD18, CASQ2, CBY2, CCDC152, CCDC17, CCDC180, CCN3, CD1C, CD300LF, CDC42EP5, CHRNB4, CIMIP2B, CKB, CLDN34, CLDN5, CLPS, CMTM5, CNGB1, CNTF,
COX7B2, CPHXL2, CRB1, CRH, CRK, CRYGB, CTRC, CTSV, CYB5R1, CYP2A6, CYP39A1, DES, DHH, DLK2, DMRT3, DNAJB13, DRD2, DYTN, EBI3, EDN3, EIF4E1B, ENDOU, EXOC8, FAM167A, FAM181B,
FAM3D, FAM90A1, FBXO25, FCN3, FGF18, FGL2, FIS1, FMOD, GAGE13, GARIN5A, GAS7, GPRC6A, GRXCR1, GSC2, GYG2, H2BC1, H2BK1, H3C14, H4C14, HCN4, HCRTR1, HEMGN, HNF1A, HSD3B7, HSPB9,
IBSP, IFIT1B, IL17REL, IL18RAP, IL22RA1, ISL1, ITPKA, KCNA2, KCNJ4, KCNN4, KLHL33, LANCL3, LCN12, LOC124902436, LOC124903233, LRRC10B, LRRC32, LY6G6F, LY96, MAGEA4, MAGEC3, MEIOB, MEP1B, MFAP2, MGST2,
MIF, MMP21, MOGAT1, MR1, MROH5, MS4A3, MS4A4A, MSTO1, MTERF3, MYBL1, NAT8, NCF1, NICN1, NOTO, NPHS2, NR4A3, NRARP, NT5C1B, OAS3, ONECUT3, OPRK1, OPTC, OR2A5, OR9Q1, OXER1,
PAGE2, PARP12, PCDHA13, PEF1, PFDN2, PGR, PHF7, PLA2G4D, PLEKHF2, PNOC, POSTN, PRSS55, PSCA, PSORS1C1, PTTG1, QPCT, RAB23, RAB7B, RASL11A, RASSF6, RBBP8NL, REN, RGS10, RGS11, RHNO1,
RRAD, RS1, RSPO1, RTL9, S100A9, S100G, SACK1A, SEC63, SENP6, SERPINB4, SGCA, SHISA5, SHOX2, SLA2, SLC25A24, SLC36A2, SLC38A3, SLC6A13, SLC7A9, SMC4, SMCO4, SMIM17, SOD1, SPAAR, SPATA2,
SPINK6, SRRM4, ST18, SULT2A1, SYBU, SYNGR4, SYT15B, TAS2R13, TBXT, TDRD9, TECRL, TERB2, TM4SF19, TMC8, TMEM204, TMPRSS13, TMT1B, TP73, TPTE, TRIM7, TRIM77, TTC16, TTLL10, TTLL8, TUBB1,
TXLNG, UBXN10, USP38, VCX3B, VMO1, VTN, WDR1, WNT8B, XKRX, ZACN, ZBED6, ZMYND15, ZNF35, ZNF816
